Organism: Homo sapiens
Source: Enrichr library HDSigDB Human 2021
Set type: gene signatures collected for Huntington's disease research
Resource: https://www.hdinhd.org/

Genes (134):
- ABCA8 (ATP binding cassette subfamily A member 8)
- ACVR2A (activin A receptor type 2A)
- ADCY8 (adenylate cyclase 8)
- ADCYAP1 (adenylate cyclase activating polypeptide 1)
- ADNP (activity dependent neuroprotector homeobox)
- AK4 (adenylate kinase 4)
- AK4P3 (adenylate kinase 4 pseudogene 3)
- ALOXE3 (arachidonate epidermal lipoxygenase 3)
- ANGPT1 (angiopoietin 1)
- APAF1 (apoptotic peptidase activating factor 1)
- ARID5B (AT-rich interaction domain 5B)
- ATP2B4 (ATPase plasma membrane Ca2+ transporting 4)
- B4GALT6 (beta-1,4-galactosyltransferase 6)
- BHLHE22 (basic helix-loop-helix family member e22)
- BRINP3 (BMP/retinoic acid inducible neural specific 3)
- C1QL3 (complement C1q like 3)
- C2CD4C (C2 calcium dependent domain containing 4C)
- CA10 (carbonic anhydrase 10 (inactive))
- CADM1 (cell adhesion molecule 1)
- CADPS2 (calcium dependent secretion activator 2)
- CAMK2D (calcium/calmodulin dependent protein kinase II delta)
- CBX4 (chromobox 4)
- CCDC71L (coiled-coil domain containing 71 like)
- CCDC85A (coiled-coil domain containing 85A)
- CCN3 (cellular communication network factor 3)
- CCND1 (cyclin D1)
- CD200 (CD200 molecule)
- CD36 (CD36 molecule (CD36 blood group))
- CDK14 (cyclin dependent kinase 14)
- CEP170 (centrosomal protein 170)
- CHL1 (cell adhesion molecule L1 like)
- CNTN1 (contactin 1)
- COL23A1 (collagen type XXIII alpha 1 chain)
- COL25A1 (collagen type XXV alpha 1 chain)
- CPNE7 (copine 7)
- CYP4X1 (cytochrome P450 family 4 subfamily X member 1)
- DCN (decorin)
- DNER (delta/notch like EGF repeat containing)
- DYRK2 (dual specificity tyrosine phosphorylation regulated kinase 2)
- EPB41L4B (erythrocyte membrane protein band 4.1 like 4B)
- ESR1 (estrogen receptor 1)
- ETV1 (ETS variant transcription factor 1)
- EXD2 (exonuclease 3'-5' domain containing 2)
- FAAH (fatty acid amide hydrolase)
- FAT4 (FAT atypical cadherin 4)
- FGD4 (FYVE, RhoGEF and PH domain containing 4)
- FSTL5 (follistatin like 5)
- FXYD6 (FXYD domain containing ion transport regulator 6)
- FXYD6P3 (FXYD domain containing ion transport regulator 6 pseudogene 3)
- GABRA2 (gamma-aminobutyric acid type A receptor subunit alpha2)
- GABRG1 (gamma-aminobutyric acid type A receptor subunit gamma1)
- GLRA3 (glycine receptor alpha 3)
- GNAI1 (G protein subunit alpha i1)
- GPD2 (glycerol-3-phosphate dehydrogenase 2)
- GPR161 (G protein-coupled receptor 161)
- GPRIN1 (G protein regulated inducer of neurite outgrowth 1)
- GRHL1 (grainyhead like transcription factor 1)
- HOMER2 (homer scaffold protein 2)
- HPCAL1 (hippocalcin like 1)
- HSPA13 (heat shock protein family A (Hsp70) member 13)
- ILDR2 (immunoglobulin like domain containing receptor 2)
- ITGA4 (integrin subunit alpha 4)
- JUN (Jun proto-oncogene, AP-1 transcription factor subunit)
- KCNC4 (potassium voltage-gated channel subfamily C member 4)
- KCNG1 (potassium voltage-gated channel modifier subfamily G member 1)
- KCTD4 (potassium channel tetramerization domain containing 4)
- LCORL (ligand dependent nuclear receptor corepressor like)
- LRRN1 (leucine rich repeat neuronal 1)
- LSAMP (limbic system associated membrane protein)
- LYPD1 (LY6/PLAUR domain containing 1)
- MARCKSL1 (MARCKS like 1)
- MIAT (myocardial infarction associated transcript)
- MPDZ (multiple PDZ domain crumbs cell polarity complex component)
- N4BP2 (NEDD4 binding protein 2)
- NCAM2 (neural cell adhesion molecule 2)
- NCOA7 (nuclear receptor coactivator 7)
- NDST3 (N-deacetylase and N-sulfotransferase 3)
- NECTIN1 (nectin cell adhesion molecule 1)
- NEUROD1 (neuronal differentiation 1)
- NFIB (nuclear factor I B)
- NFYA (nuclear transcription factor Y subunit alpha)
- NNT (nicotinamide nucleotide transhydrogenase)
- NPTXR (neuronal pentraxin receptor)
- NPY2R (neuropeptide Y receptor Y2)
- NR2F1 (nuclear receptor subfamily 2 group F member 1)
- NR2F2 (nuclear receptor subfamily 2 group F member 2)
- NR3C2 (nuclear receptor subfamily 3 group C member 2)
- OGFOD1 (2-oxoglutarate and iron dependent oxygenase domain containing 1)
- ONECUT2 (one cut homeobox 2)
- OXTR (oxytocin receptor)
- PARM1 (prostate androgen-regulated mucin-like protein 1)
- PBRM1 (polybromo 1)
- PCDH15 (protocadherin related 15)
- PCDH20 (protocadherin 20)
- PCDH8 (protocadherin 8)
- PCDHA3 (protocadherin alpha 3)
- PCDHGA2 (protocadherin gamma subfamily A, 2)
- PCSK1 (proprotein convertase subtilisin/kexin type 1)
- PGAP1 (post-GPI attachment to proteins inositol deacylase 1)
- PLAGL1 (PLAG1 like zinc finger 1)
- PLXNC1 (plexin C1)
- POLR2A (RNA polymerase II subunit A)
- PTPN14 (protein tyrosine phosphatase non-receptor type 14)
- PTPRO (protein tyrosine phosphatase receptor type O)
- RAP2A (RAP2A, member of RAS oncogene family)
- SERPINA3 (serpin family A member 3)
- SERTM1 (serine rich and transmembrane domain containing 1)
- SFMBT2 (Scm like with four mbt domains 2)
- SIDT1 (SID1 transmembrane family member 1)
- SLC44A5 (solute carrier family 44 member 5)
- SLIT1 (slit guidance ligand 1)
- SLIT2 (slit guidance ligand 2)
- SMOC1 (SPARC related modular calcium binding 1)
- SOX11 (SRY-box transcription factor 11)
- SSTR1 (somatostatin receptor 1)
- STUM (stum, mechanosensory transduction mediator homolog)
- SYT17 (synaptotagmin 17)
- TAFA1 (TAFA chemokine like family member 1)
- TIMP2 (TIMP metallopeptidase inhibitor 2)
- TMC3 (transmembrane channel like 3)
- TMEM200A (transmembrane protein 200A)
- TMEM215 (transmembrane protein 215)
- TMTC4 (transmembrane O-mannosyltransferase targeting cadherins 4)
- TOX3 (TOX high mobility group box family member 3)
- TP53I11 (tumor protein p53 inducible protein 11)
- TRA2A (transformer 2 alpha homolog)
- TRHR (thyrotropin releasing hormone receptor)
- TRPC7 (transient receptor potential cation channel subfamily C member 7)
- UNC5D (unc-5 netrin receptor D)
- VGLL3 (vestigial like family member 3)
- VSTM2A (V-set and transmembrane domain containing 2A)
- ZDBF2 (zinc finger DBF-type containing 2)
- ZFP57 (ZFP57 zinc finger protein)
- ZNF618 (zinc finger protein 618)

Set: Genes Up-Regulated In HdhQ150 Vs WT Mice GSE139847
Study: GSE139847
